Gene list: CPC006 PL21 6H-emetine dihydrochloride hydrate (74)-0.63
Species: Homo sapiens
Database: Enrichr library LINCS L1000 Chem Pert
Set type: genes differentially expressed after treatment with a drug or compound
Resource: https://clue.io/

Up-regulated or higher (76):
AASS, ADAM11, ADCK2, ADORA1, APBA1, ARSL, ASF1B, ASXL1, ATP6V0E1, ATXN2L, BAD, BCAT2, BID, BNC2, C11orf71, CACNG4, CACNG5, CALCOCO1, CAPRIN1, CASKIN2, CCDC59, CDADC1, CDK13, CGREF1, COA1,
CUX2, DECR1, DENR, DGCR6L, DNAH9, DNASE1L1, EI24, ENPP1, EPHX2, ERAP1, FERMT2, FGF18, FGF6, FRY, FTSJ1, FUT6, FZD1, GABRG2, GALNS, GART, HCCS, HCG4B, HEBP1, HIGD1B, HNRNPL,
HPN, INPP5D, MST1R, NQO2, NR1H2, PDIA5, PLXDC1, PLXNA1, PODXL, POLR3F, PRCP, PWP1, RPL31, SHB, SLF2, SMC1A, SNAPC3, SORBS3, SQLE, SRGN, TLCD3A, TMED10, TRIM13, ZNF821, ZNF83,
ZNF862

Down-regulated or lower (110):
CLPX FRZB ACSBG1 GALNT10 COPS8 FHL1 MARCKS CPA2 EPAS1 CSF2RA HSPH1 CASQ2 CCL11 XBP1 NAXD GZMK ATP2A3 CRK MELK ATP6V0A1 ALG8 FGFR4 LDLR CDK16 SQLE
HFE NPBWR2 RPL39L PLPP1 ACAA2 HINT1 CD320 PDLIM1 UBE3C CDC14A NOTCH1 CA12 BABAM2 SOS2 NPRL3 SLC27A3 EML3 ELAVL4 PARD3 IGFBP2 CAPNS1 KCND2 RFC5 AKT3 NCK2
COX7C DUSP3 MACF1 IGHM DBR1 IGFBP1 PMP22 XRCC6 HOXB8 NEU2 CBFA2T2 ACAA1 PNLIPRP2 TBX10 RBM15B C5 GNA11 ACACA ITGB3 EP400 GRID2 ATG4B CHST5 PDIA6 CENPC
AFF1 OGDH ACSF2 ARL6IP1 GNPAT HSPA13 MAPKAPK5-AS1 CES2 COPS7B CORIN STXBP2 CNOT3 VCAN DNAJB1 GID8 CLIC1 GTF3A CNTN1 ASPN ASAP3 ANAPC13 DICER1 BDH1 PTK2 DSG2
ING1 INF2 GNAT1 GABBR2 PYY CROCC LRP10 DOCK9 NR2F6 GALR2
